Organism: Homo sapiens
Source: Harmonizome dataset LINCS L1000 CMAP CRISPR Knockout Consensus Signatures
Set type: gene perturbation
Association: gene-gene associations by differential expression of gene A following perturbation of gene B
Measurement: gene expression by L1000 assay

Increased expression (249):
SSBP2, SLC3A1, VCAM1, NUSAP1, LEPR, MYBL1, POLE2, LMNB1, FGFR3, SERPINE2, CDC42EP3, RLIG1, NEK2, HBB, MAD2L1, CYP1B1, ZDHHC6, OIP5, TEX30, NPM3, TMEM158, NTS, PLEKHF2, HELLS, FABP6,
INSIG1, ABCC4, EIF1AY, KIF11, CEP15, HADHA, DCK, NEIL3, ANPEP, PSIP1, OLFM4, CCNF, CDH3, SUV39H1, TMEM106B, USP1, CLU, IGFBP2, KIF20A, PPP1R3C, TOP2A, SLC37A4, HOXC6, HMGN5, RAD51AP1,
PRG2, DCXR, CRIP2, DLGAP5, TMA16, TMSB15A, CPA3, HMGB2, PRIM1, CCDC47, IDH2, FEN1, NUCKS1, UBE2E1, UNG, CD40, NPR3, IARS2, HILPDA, CPB1, TNFSF13B, FXYD2, RAPSN, AMD1, ELOVL6,
FBXO5, WT1, PPA2, AGPAT5, FCER1A, TMEM106C, GINS1, FOXM1, ITGB3BP, IMPA2, ATF1, SOCS5, NMU, XK, CDC7, HMGB3, SELENBP1, CLGN, CHN1, TMEM38B, HBD, ALCAM, PARPBP, CCNA2, SLC2A4RG,
RFC3, LBR, RPA3, FASN, CETN2, BANK1, GINS2, GARS1, HMGB1, FANCI, CHI3L1, AHSP, SKP2, IFT74, DBF4, ZBTB18, KIF15, FBXO11, SELL, SAP30, TXNIP, CCNB2, ZNF274, TAF15, REG3A,
CD1E, PCCA, ANGEL2, TM9SF3, FBXO3, SPC25, TNFAIP8, SAXO6, PDGFC, METRN, CLC, MARCHF8, DUT, IRX5, LYZ, PRDX2, PLK4, FIS1, EFNB2, DPYD, EPHX2, SSX2IP, ABHD10, IGFBP4, PRC1,
DEK, PBX1, PSPH, MINPP1, BMP2K, TPSAB1, HPF1, PRUNE2, ZCCHC10, TMPO, B3GNT1, ORC1, NEMP1, NUDT11, PRKD3, THAP10, SHCBP1, SRD5A1, DHFR, USP7, CBX5, RDH14, AKR7A2, ACE2, RAB11A,
SEC23A, UBE2N, APMAP, TAF5, EMX2, SORD, ADIRF, AIMP1, APPL1, RAB21, SYNE2, HGSNAT, MNS1, TMX1, ALDH5A1, HNRNPA0, KAZN, ZBED8, EIF2AK2, ERI2, MCM6, ID4, CPOX, BCL11A, SLC25A15,
PID1, GAS1, EIF4E, ISCA1, SLCO1B3, ZNF329, NCAPD3, PRKACB, SLC27A5, HMGN4, EFHC2, MGAT2, NES, CDKN2C, CERK, CDC25C, GLOD4, ZFP36L1, RACGAP1, FAM3C, SLC6A8, PDIA3, JCHAIN, MAT2B, GET1,
RNASEH2B, NDUFB6, SHLD2, FGFR2, ARHGAP11A, WNT5A, HOXC10, VANGL1, PPP2R3C, SRSF1, ABCE1, TTC33, ALDH7A1, TIMELESS, CENPU, NETO2, TK1, LTA4H, TRMT5, CAAP1, ESR1, DPY19L2P2, G3BP1, ERCC6L

Decreased expression (248):
HSPA1A, ATF3, IFI27, CXCL8, FN1, SPINK1, C3, HSPA6, KRT17, RNF167, SLPI, BTG2, CDKN1A, TM4SF1, GPX2, HMOX1, MVP, LGALS3BP, KRT14, IL1RN, FOSB, GPRC5A, CLTB, POLDIP2, FHL2,
CEACAM1, DST, ISG20, SFRP4, OAS1, CAPN3, TCIM, CCN2, KLF6, ISG15, FABP4, SERPINB2, SAT1, MCM2, SERPINB5, AMIGO2, MTUS1, FCGBP, THBS4, PARP12, LAMC2, PRSS23, AREG, DNAJB2, MXRA5,
S100A2, CX3CR1, MIR22HG, THBS2, NRCAM, LIF, KLF4, CFD, HSPB8, LAMA2, RNF128, TENT5A, PLAUR, FILIP1L, TIPARP, AKR1C2, LAMB3, PIEZO2, XIC, H2BC12, EGR1, SIK1, GAB2, ALOX5AP, IFIT3,
DKK1, EFNA1, CRYAB, HBEGF, AKR1B10, PMAIP1, PLK3, SERPINA1, JMJD6, ADAM10, SAMD9, MYC, AMDHD2, IFI6, KRT7, CXADR, RGS16, MUC5B, TNNC1, TNFAIP3, DHRS2, LGALS4, NEU1, KRT18, SYNGR3,
ABCC3, PLA2G2A, MICAL1, CLEC2B, NEDD9, GADD45A, DKK3, LYN, TNFSF13, SPRR3, SERPINA3, PKD1P1, MCL1, HSPH1, ENTPD3, RELB, IFI44L, CST1, RND3, AGT, FOSL2, CFB, ZNF586, SP100, RNASET2,
NFKBIA, CD55, INHBA, EDN1, GEM, PLEKHB1, HSPB1, PLLP, EMP1, EIF5, MX2, SEMA3B, PLXDC1, SPATS2L, APOD, KYNU, MEG3, CXCL2, H2AC6, MT1X, ECM1, STAP2, MX1, NR4A1, GBP2,
RBMS1, OASL, CLIC4, TFF1, ZNF91, PSCA, LRPAP1, ASAP1, PPP1R15A, GCNT3, LYST, TRIP6, POLR2D, IKBKE, KLC1, WDR7, MAGEA3, TBC1D8, RGCC, GOLGB1, RBM34, IL32, PABPC3, BMP2, MGLL,
OPHN1, SLC20A1, FNDC3B, TGFA, TCN1, ABHD4, ZFP36, HOMER1, MAST4, TRAK1, KRT23, DDIT3, PLPP2, EGR3, TUBA4A, IFIT1, DSP, ADRB2, RIN2, GNAS, SERPINA5, STX1A, ASPH, NDRG1, CADM1,
ARAP2, CRK, C1S, ADM, TNFSF10, MAFF, CYB5R1, LIPG, TRIM29, AKAP9, H2BC5, NAMPT, FGF1, TNIP1, DNAJB1, SLC67A1, IRF7, WSB1, CD74, ADAMTS5, COL5A2, TAGLN, TBX3, FBLN1, SP110,
PSMD9, XAF1, ZC3H12A, FSTL3, PLOD3, IER3, FXYD3, WIPI1, ABCA8, APOLD1, SLCO2B1, ASPN, DNAJC2, SPRR2B, KIAA0040, SORBS1, TGFBR3, ELL2, LPP, UQCRH, ID3, KLF2, MT1G

Gene list: LAMTOR2
late endosomal/lysosomal adaptor, MAPK and MTOR activator 2. The product of this gene is highly conserved with a mouse protein associated with the cytoplasmic face of late endosomes and lysosomes. The mouse protein interacts with MAPK scaffold protein 1, a component of the mitogen-activated protein kinase pathway. In humans, a mutation in this gene has been associated with a primary immunodeficiency syndrome, and suggests a role for this protein in endosomal biogenesis. Multiple transcript variants encoding different isoforms have been found for this gene. [provided by RefSeq, Feb 2009] (NCBI Entrez Gene Database, 28956)
Link: https://ncbi.nlm.nih.gov/gene/28956
